Organism: Homo sapiens
Source: Enrichr library RummaGEO DrugPerturbations 2025
Set type: genes differentially expressed after treatment with a drug or compound
Resource: https://rummageo.com/

Up-regulated or higher (25):
ABTB1, ADCY6, ALDOC, APLP2, CCDC169-SOHLH2, CHID1, DMKN, DNHD1, ECM1, FAM219A, HLA-C, NDRG1, NRXN1, NUCB1, OR10A3, P4HA2, PSG5, PTGDS, PTK7, RBFOX2, SERPING1, SIDT1, SLC22A13, SPAG4, YPEL2

Down-regulated or lower (11):
- TBR1 (T-box brain transcription factor 1)
- NGEF (neuronal guanine nucleotide exchange factor)
- SLC25A21 (solute carrier family 25 member 21)
- C1QTNF9 (C1q and TNF related 9)
- KIF4B (kinesin family member 4B)
- ABCE1 (ATP binding cassette subfamily E member 1)
- H2AC20 (H2A clustered histone 20)
- SERPINB10 (serpin family B member 10)
- SORCS3 (sortilin related VPS10 domain containing receptor 3)
- MAP1LC3C (microtubule associated protein 1 light chain 3 gamma)
- MAP9 (microtubule associated protein 9)

Gene list: GSE140714,GSE140716 1 V 0 METFORMIN HUMAN
Study: GSE140714, GSE140716
